Organism: Homo sapiens
Source: Harmonizome dataset Tahoe Therapeutics Tahoe 100M Perturbation Atlas
Set type: drug perturbation
Association: gene-drug perturbation associations by differential expression of gene following drug perturbation
Measurement: gene expression by RNA-seq

Increased expression (100):
- COL6A3 (collagen type VI alpha 3 chain)
- NDRG1 (N-myc downstream regulated 1)
- HNRNPA2B1 (heterogeneous nuclear ribonucleoprotein A2/B1)
- MAP4K4 (mitogen-activated protein kinase kinase kinase kinase 4)
- DST (dystonin)
- ITGA2 (integrin subunit alpha 2)
- ANKRD11 (ankyrin repeat domain 11)
- HNRNPA1 (heterogeneous nuclear ribonucleoprotein A1)
- MYH9 (myosin heavy chain 9)
- HSP90AB1 (heat shock protein 90 alpha family class B member 1)
- KCNMA1 (potassium calcium-activated channel subfamily M alpha 1)
- MSN (moesin)
- TGFBI (transforming growth factor beta induced)
- FAM13A (family with sequence similarity 13 member A)
- ANLN (anillin, actin binding protein)
- ANTXR2 (ANTXR cell adhesion molecule 2)
- ENO1 (enolase 1)
- PABPC1 (poly(A) binding protein cytoplasmic 1)
- TPM3 (tropomyosin 3)
- MACF1 (microtubule actin crosslinking factor 1)
- NAV2 (neuron navigator 2)
- HELZ (helicase with zinc finger)
- SMC4 (structural maintenance of chromosomes 4)
- FAM219A (family with sequence similarity 219 member A)
- ATP13A3 (ATPase 13A3)
- MKI67 (marker of proliferation Ki-67)
- SFPQ (splicing factor proline and glutamine rich)
- FLNA (filamin A)
- MAST4 (microtubule associated serine/threonine kinase family member 4)
- EGFR (epidermal growth factor receptor)
- SMAD3 (SMAD family member 3)
- HSPA8 (heat shock protein family A (Hsp70) member 8)
- CENPF (centromere protein F)
- EEF1A1 (eukaryotic translation elongation factor 1 alpha 1)
- NFE2L1 (NFE2 like bZIP transcription factor 1)
- RPS12 (ribosomal protein S12)
- LPP (LIM domain containing preferred translocation partner in lipoma)
- ERO1A (endoplasmic reticulum oxidoreductase 1 alpha)
- KMT2E (lysine methyltransferase 2E (inactive))
- FLNB (filamin B)
- RASA2 (RAS p21 protein activator 2)
- PTPN12 (protein tyrosine phosphatase non-receptor type 12)
- SDK1 (sidekick cell adhesion molecule 1)
- STC1 (stanniocalcin 1)
- ZNF148 (zinc finger protein 148)
- RPL37A (ribosomal protein L37a)
- RPS3 (ribosomal protein S3)
- ZNF841 (zinc finger protein 841)
- YEATS2 (YEATS domain containing 2)
- HSPA9 (heat shock protein family A (Hsp70) member 9)
- PLAUR (plasminogen activator, urokinase receptor)
- VIM (vimentin)
- IQGAP3 (IQ motif containing GTPase activating protein 3)
- PCBP2 (poly(rC) binding protein 2)
- SERPINE1 (serpin family E member 1)
- UBA6 (ubiquitin like modifier activating enzyme 6)
- CORO1C (coronin 1C)
- SPRED1 (sprouty related EVH1 domain containing 1)
- TOP2A (DNA topoisomerase II alpha)
- CDK19 (cyclin dependent kinase 19)
- RPL3 (ribosomal protein L3)
- CENPE (centromere protein E)
- GBE1 (1,4-alpha-glucan branching enzyme 1)
- HNRNPH1 (heterogeneous nuclear ribonucleoprotein H1)
- MCL1 (MCL1 apoptosis regulator, BCL2 family member)
- EEF2 (eukaryotic translation elongation factor 2)
- TNIP1 (TNFAIP3 interacting protein 1)
- HIVEP2 (HIVEP zinc finger 2)
- LAMC1 (laminin subunit gamma 1)
- YBX1 (Y-box binding protein 1)
- ASPH (aspartate beta-hydroxylase)
- CALR (calreticulin)
- LSM14A (LSM14A mRNA processing body assembly factor)
- TRIP12 (thyroid hormone receptor interactor 12)
- MT2A (metallothionein 2A)
- RPL23 (ribosomal protein L23)
- UACA (uveal autoantigen with coiled-coil domains and ankyrin repeats)
- ZNF292 (zinc finger protein 292)
- GANAB (glucosidase II alpha subunit)
- MAD1L1 (mitotic arrest deficient 1 like 1)
- PLEC (plectin)
- NUDCD3 (NudC domain containing 3)
- SPTBN1 (spectrin beta, non-erythrocytic 1)
- SHB (SH2 domain containing adaptor protein B)
- P4HA1 (prolyl 4-hydroxylase subunit alpha 1)
- PRRC2C (proline rich coiled-coil 2C)
- LDHA (lactate dehydrogenase A)
- HUWE1 (HECT, UBA and WWE domain containing E3 ubiquitin protein ligase 1)
- HIPK2 (homeodomain interacting protein kinase 2)
- USP9Y (ubiquitin specific peptidase 9 Y-linked)
- PHC2 (polyhomeotic homolog 2)
- TNNC1 (troponin C1, slow skeletal and cardiac type)
- FNIP1 (folliculin interacting protein 1)
- P4HB (prolyl 4-hydroxylase subunit beta)
- GIGYF2 (GRB10 interacting GYF protein 2)
- NUP58 (nucleoporin 58)
- PPP1R15A (protein phosphatase 1 regulatory subunit 15A)
- ADAM17 (ADAM metallopeptidase domain 17)
- SNX13 (sorting nexin 13)
- NSD2 (nuclear receptor binding SET domain protein 2)

Decreased expression (100):
GAPDH, IGFBP3, HSPA5, HSP90B1, FTL, KYNU, AHNAK, CANX, SLC7A11, IGFBP5, LMAN1, FN1, TIMP3, LOX, OSMR, TNS3, SEMA5A, VCL, TPM4, RABGEF1, RRBP1, PARP14, GARS1, CAVIN1, NCOA7,
ABCA1, TPTE, SEMA3A, PALLD, ANXA2, TUBB, CYP1B1, EMP1, AHR, MAP1B, IARS1, RPLP1, INHBA, RHOBTB3, HDLBP, S100A6, PLOD2, P4HA2, PMAIP1, EIF2AK1, EDIL3, KCNQ5, CDK6, TMSB4X, ZC3HAV1,
LYPD6B, FTH1, EIF1, HIBADH, SQSTM1, GNB1, MT1X, CCND1, ASH1L, PTGS2, RPLP0, IER3, VDAC1, FNDC3B, PDLIM5, NALF1, RPS24, SLC38A1, IL6ST, MTDH, SH3KBP1, SLC38A2, CD55, PHF14, SLC25A36,
COPB1, KDELR2, PTCHD4, MAP4, TRIM56, GNAS, TAX1BP1, CCDC102B, NEDD4, ASNS, GDF15, NF1, SMURF2, GPR173, ZC3H11A, FSTL1, BTG1, LRRC49, MORF4L2, ZBTB20, MTHFD1L, PHF3, HSPA13, AGPAT3, IFI16

Gene set: Chlorhexidine (diacetate)_H4
Chlorhexidine (diacetate) perturbation in H4 cell line (Tahoe Therapeutics)
